ST3GAL2
Homo sapiens, CM4AI KOLF21J CRISPRi Gene Perturbation Atlas, Harmonizome

Up-regulated genes (232):
EBI3, GALNT13, KRT17, EZHIP, STAB1, ANXA10, GOLGA8K, OXT, TF, WDHD1, CCDC136, OR7C1, AJAP1, OR5B2, UBQLNL, HBG2, TNFSF15, CYP3A4, TAS2R13, SAMD7, SHPK, CYP26B1, EVC, CPEB2, BIN2,
TPTE, FAM111B, GPI, KCNJ15, CFAP100, AQP8, FAM186A, CPOX, INSYN2B, HSCB, ADGRB2, GZMM, DLL4, HMGCS2, KLHL31, SMCO3, RS1, TUBB8, AXIN2, PDE5A, REDIC1, BBOF1, CYSLTR1, GRK1, KRT3,
SCGN, TNFSF8, CCDC166, SPRN, MS4A13, SERINC4, MTNR1B, PCDHA7, CFH, GRWD1, KIF19, RAB28, NELL1, VXN, AMPD1, GIPC3, MYO1H, CREB3L3, SOST, OTOF, AOC1, PATE3, ITGAD, CACNG3, FOXQ1,
RASSF6, C17orf78, OR52H1, CCNQ, BBX, NLK, GJB6, PTGER4, FNDC9, IL5RA, TMPRSS15, MAGEC3, CES4A, FAM240C, SH3TC2, HORMAD1, SDC4, SLC45A2, CXCL2, SAXO3, BLTP3B, FOXN4, TBX5, HLX, SPNS3,
MYH13, GALNT4, MT1A, ALOX15, TDRD6, ALAS2, DOC2B, ADAM18, NT5C1B, GNG8, PLAAT4, ANKRD30B, PLG, PSG11, TTC36, BMP3, C1orf87, CLDN23, RWDD2A, ZGRF1, CST7, RUNDC3A, HCRTR1, NPIPB8, LMX1A,
PADI6, RND1, PEAK3, CTRB1, SPATA9, TCTN2, EDN2, PURA, LYNX1, HOATZ, MTFR1, TTC16, CPLX4, ATP5MGL, VAV1, IL31RA, KSR1, CFHR5, COMP, FCMR, PLA1A, TNR, PSPH, PRRX1, UBE2U,
TBPL2, MICB, GPR87, SLITRK1, GCNT3, ADRB1, CYB561A3, TM4SF19, TOX, NDST4, IFNL4, DNA2, DMP1, MTG1, IL33, CFHR3, BCL2A1, MS4A4A, XPNPEP2, OR52N5, SPINT4, UMODL1, DOK2, THBD, EPGN,
IGFL2, AGTR1, VRK3, DTX3, GH1, CLDN9, CACNG1, NOP9, C16orf78, KCNF1, ARHGDIB, GPAT2, MUCL1, PGLS, GRB14, GIPR, ALDH3B1, ALDH18A1, ADRA1A, SCN3A, SPP2, HTR6, INHBC, HHIPL2, RNF113A,
RELN, LPA, ECHDC2, WNT2, ANKRD60, S100G, NAPB, CC2D2A, POU2AF1, GABPA, ALOXE3, DDHD2, COL20A1, LRRC25, MSANTD1, IFNK, TBC1D21, TNS1, SIM2, PDIA2, CCR8, KLLN, SUN5, MS4A15, PCK1,
EHF, HAPLN1, SLC37A2, GRXCR2, NOS2, LRRC32, HTR4
